Organism: Homo sapiens
Source: Harmonizome dataset LINCS L1000 CMAP CRISPR Knockout Consensus Signatures
Set type: gene perturbation
Association: gene-gene associations by differential expression of gene A following perturbation of gene B
Measurement: gene expression by L1000 assay

Increased expression (248):
PCNA, MAP7, LSM5, NIBAN1, CLU, GAS1, TMX4, SOX9, TMEM45A, TOB1, VCAM1, TGFBI, GRIA2, TCN1, ITM2A, DPYSL3, SLC25A13, RFC5, TMOD1, MMP9, SLC24A3, PDGFC, FCER1G, FBXO3, CD163,
TYROBP, HOXC6, PERP, ESR1, CTNNAL1, SUB1, COL14A1, DLK1, SLC30A1, MS4A3, CLC, COMP, TPSAB1, LONP2, SCGB2A2, ARG1, TMEM158, C1QB, RNPS1, TIMP1, FGF13, ADAM9, LGR4, LYZ, MANSC1,
H2AZ1, TFF3, SLC39A8, SH3BGRL, TSEN2, TNC, AMIGO2, AGR2, DNAJB6, CRISP3, SFRP1, PSD3, AUTS2, MAD2L1, SLC19A2, CCL19, PDLIM3, S100P, CALR, DEPTOR, FCGR2A, CCL4, UBR7, UAP1, PTP4A2,
MAFB, RTN1, HP, SNRPB, SAP30, ZBTB18, SERPINA1, CXCL12, CPA3, SRD5A1, OLFM4, IGFBP2, CBX5, DHCR24, APOD, STAB1, ST6GALNAC5, CEP57, MPRIP, SLPI, CST3, DSE, TVP23B, STK26, PCSK6,
KANK2, PDGFRL, SLC38A2, TYMS, MAGEA3, ARID4B, PDIA4, ACKR1, MAP3K5, CYP2B6, CHN1, WDFY3, MS4A6A, TMEM106B, ICMT, GNG12, INPP5A, ATP8A1, CEP170, CASP3, C1QA, SPRY2, SLC25A14, MED17, HDAC4,
ANKRD10, SCGB1D2, ITGAV, AGA, AVL9, SKP2, RAPGEF5, TMEM106C, APMAP, CNN3, ZW10, CBR4, PSMA2, ADIRF, TSPYL5, TSPAN4, EIF4E, GATA2, ELANE, SRP9, SEC24D, ATMIN, PCF11, PRG2, TLE4,
HSPA4L, SVIL, SYNE1, KCTD3, RIN2, GALNT2, S100A12, FRZB, MAN1A1, CDC42EP4, UGT2B15, BTBD3, PTK2, SNX7, MS4A4A, SYNM, S100A9, UGT2B28, TBL1X, TFR2, TSPAN7, CALD1, DEFA4, YTHDF1, CDKN2AIP,
HSD11B1, HSF2, ACSL1, PTCH1, C1D, ANO1, CYTL1, GPATCH8, C1R, SHC1, HMGN5, SORBS2, SLC2A4RG, SEC23A, SERPINB7, HHEX, ACSM3, CITED2, MERTK, SOCS5, DEGS1, CDK17, SLC29A1, ATP6AP2, AFG2B,
SCARA3, ENOPH1, NEDD4, APOB, CST7, PTS, FASTKD3, SMC1A, XCL1, ZNF532, POMZP3, CXCL6, NAT1, CROCCP2, AADAC, MAF, NCOA2, MAGEA12, RAPSN, CALML5, ELF2, AIMP1, CSGALNACT1, PID1, PKP2,
CYP4F3, TNFSF13B, ZCCHC14, C3AR1, GABRE, FCGR2B, SERPINF1, DNAJB14, RBPMS, SLC37A4, NPM3, DIXDC1, HGF, YWHAB, DHX15, DCLK1, PBX1, SYT1, DHCR7, TGFB1I1, WT1, PLA2G12A, ELAPOR1

Decreased expression (250):
LAMP3, IFI27, IFIT1, BST2, ISG15, RGCC, TNFSF10, OXA1L, MX1, MBOAT7, MVP, IFI6, IFI44L, COG7, IFIT3, MX2, TUBB2A, SLC4A4, HSPA1A, BAMBI, RSL1D1, POLR2I, MME, POSTN, KLF6,
CA2, ISG20, MAL, NPIPB3, MT1E, IFI44, LGALS3BP, NEBL, OAS1, GPI, KCNJ16, RSAD2, SPRED2, ECM1, SULT1C2, ATF3, ETFB, ACTA2, ADM, MUC5AC, OAS2, USP18, SLC25A46, CCNB1, SPINK1,
CDKN1A, EDN1, MYH10, CRYAB, SERPINB9, GNAS, GALNT14, F2RL1, GPRC5A, FXYD2, RIGI, EZR, CTSD, EIF5A, CXCL8, CD52, ID3, ASS1, UBE2L6, KCNJ15, DDR2, EGFL6, EPS8L2, GPX1, EIF2AK2,
COX6B1, H2AC6, EIF3G, UCHL1, PPFIBP2, SCNN1A, PNMA8A, EEF1A2, AOC1, VAMP8, BMP7, IFITM1, PIP5K1B, EIF3K, DMTF1, FN1, ABLIM1, RBM34, IRF7, ADD3, TRIM22, ANGPT1, TRIP6, EDN3, RAB11FIP1,
PSMB9, ZIC1, RGS10, PHF11, DHRS9, HIGD2A, PLLP, SNHG32, PPP1R15A, SP100, NEDD9, MRPS16, HILPDA, EMX2, TNNC1, LTA4H, DHDDS, CLDN7, FOLR1, EIF3H, VTI1B, AP3M2, PBX3, ARMCX1, HERC6,
CERT1, MT1X, SRPX, CTSH, SLC25A6, PARN, RHOBTB3, CA4, P3H2, EIF2S3, SLC67A1, PAPSS2, BEX4, FOSL2, HSP90B2P, JPT1, IFITM3, FMO1, NQO1, PPA1, CAMK2N1, SEL1L3, RPL14, CXADR, PFKP,
IFT57, CAPG, LRRN3, EXT1, TMEM140, SLC7A1, TDRD7, ALDH3B1, NOP53, PARP12, NDRG1, PCSK1N, SERPINB8, MT1G, IPO7, FMO2, IER3, IFIH1, ZC2HC1A, TAF10, SPINT2, PGGHG, TP53, VDAC2, MT2A,
PIEZO2, CLNS1A, PNMA2, ETS1, LARP1, WWC1, AKIRIN1, TJP2, PSMD9, NPM1, CCK, BEX1, SP110, CCDC85B, FGF9, ARMCX2, MKI67, LGALS9, SPPL2B, AHCY, TCL1A, CYB561, MAST4, HSPB1, FOSL1,
SLC47A1, LAMB1, WARS1, LTB, TNNT1, UBASH3A, HSPD1, DKK1, TNFRSF21, MFNG, AP2B1, FABP5, FAIM, RNF128, NRCAM, MT1HL1, KL, TSPAN1, ENO2, CST1, EPCAM, SH3TC1, INAVA, APOL2, PSAP,
SPINT1, ZNF277, TOMM20, SEMA3B, PPBP, TIMP2, GYPC, ATP6V1F, FAM107A, GSTP1, CCNG1, ATIC, TARBP1, LOX, HERC5, DLD, MXI1, OPHN1, PSMB8, PLP1, LY96, SEMA6A, ASPA, FABP4, GJA1

Set: ACTR2
ARP2 actin-related protein 2 homolog (yeast). The specific function of this gene has not yet been determined; however, the protein it encodes is known to be a major constituent of the ARP2/3 complex. This complex is located at the cell surface and is essential to cell shape and motility through lamellipodial actin assembly and protrusion. Two transcript variants encoding different isoforms have been found for this gene. [provided by RefSeq, Jul 2008] (NCBI Entrez Gene Database, 10097)
Link: https://ncbi.nlm.nih.gov/gene/10097
